tanespimycin-998
Homo sapiens, Harmonizome dataset CMAP Signatures of Differentially Expressed Genes for Small Molecules

Set type: small molecule perturbation
Association: gene-small molecule associations by differential expression of gene following small molecule perturbation
Measurement: gene expression by microarray

Increased expression (100):
- LZTFL1 (leucine zipper transcription factor like 1)
- IFT25 (intraflagellar transport 25)
- PPID (peptidylprolyl isomerase D)
- OAS2 (2'-5'-oligoadenylate synthetase 2)
- ITGB5 (integrin subunit beta 5)
- TSC22D3 (TSC22 domain family member 3)
- CCDC81 (coiled-coil domain containing 81)
- SEL1L (SEL1L adaptor subunit of SYVN1 ubiquitin ligase)
- HFE (homeostatic iron regulator)
- SLC1A4 (solute carrier family 1 member 4)
- HSPA1A (heat shock protein family A (Hsp70) member 1A)
- DAGLA (diacylglycerol lipase alpha)
- DNAJB12 (DnaJ heat shock protein family (Hsp40) member B12)
- DNAJB4 (DnaJ heat shock protein family (Hsp40) member B4)
- ROM1 (retinal outer segment membrane protein 1)
- SNAI2 (snail family transcriptional repressor 2)
- ZNF165 (zinc finger protein 165)
- BAZ2A (bromodomain adjacent to zinc finger domain 2A)
- H2AC13 (H2A clustered histone 13)
- WIPI1 (WD repeat domain, phosphoinositide interacting 1)
- SEC24D (SEC24 homolog D, COPII component)
- TES (testin LIM domain protein)
- OSGIN1 (oxidative stress induced growth inhibitor 1)
- SDF2L1 (stromal cell derived factor 2 like 1)
- ABHD4 (abhydrolase domain containing 4, N-acyl phospholipase B)
- LSS (lanosterol synthase)
- JAG1 (jagged canonical Notch ligand 1)
- GAS7 (growth arrest specific 7)
- DDIT4 (DNA damage inducible transcript 4)
- RFPL2 (ret finger protein like 2)
- VLDLR (very low density lipoprotein receptor)
- LPIN1 (lipin 1)
- SYMPK (symplekin scaffold protein)
- TRIM2 (tripartite motif containing 2)
- HSPA6 (heat shock protein family A (Hsp70) member 6)
- ZNF10 (zinc finger protein 10)
- ZNF329 (zinc finger protein 329)
- POPDC3 (popeye domain cAMP effector 3)
- MLLT11 (MLLT11 transcription factor 7 cofactor)
- DST (dystonin)
- SNX29 (sorting nexin 29)
- ERN2 (endoplasmic reticulum to nucleus signaling 2)
- HSPA1L (heat shock protein family A (Hsp70) member 1 like)
- ACTG2 (actin gamma 2, smooth muscle)
- ZNF235 (zinc finger protein 235)
- GM2A (ganglioside GM2 activator)
- BTN2A2 (butyrophilin subfamily 2 member A2)
- ADCY7 (adenylate cyclase 7)
- BIN1 (bridging integrator 1)
- SH3BGR (SH3 domain binding glutamate rich protein)
- PRSS16 (serine protease 16)
- HMOX1 (heme oxygenase 1)
- RGS2 (regulator of G protein signaling 2)
- DNAJA1 (DnaJ heat shock protein family (Hsp40) member A1)
- P4HA2 (prolyl 4-hydroxylase subunit alpha 2)
- NAP1L2 (nucleosome assembly protein 1 like 2)
- GLIPR1 (GLI pathogenesis related 1)
- HSPA13 (heat shock protein family A (Hsp70) member 13)
- PIM2 (Pim-2 proto-oncogene, serine/threonine kinase)
- ZER1 (zyg-11 related cell cycle regulator)
- SENP3 (SUMO specific peptidase 3)
- PRLR (prolactin receptor)
- EWSR1 (EWS RNA binding protein 1)
- TSPYL2 (TSPY like 2)
- FLJ21369
- BRF2 (BRF2 general transcription factor IIIB subunit)
- CHORDC1 (cysteine and histidine rich domain containing 1)
- ZNF451 (zinc finger protein 451)
- MANF (mesencephalic astrocyte derived neurotrophic factor)
- ALDH3B1 (aldehyde dehydrogenase 3 family member B1)
- CRELD1 (CRELD disulfide isomerase 1)
- KCNJ14 (potassium inwardly rectifying channel subfamily J member 14)
- RIN2 (Ras and Rab interactor 2)
- IGHG1 (immunoglobulin heavy constant gamma 1 (G1m marker))
- SLC5A3 (solute carrier family 5 member 3)
- TLE1 (TLE family member 1, transcriptional corepressor)
- HSD17B7 (hydroxysteroid 17-beta dehydrogenase 7)
- DBF4B (DBF4B-CDC7 kinase regulatory subunit)
- ATP11A (ATPase phospholipid transporting 11A)
- NDUFA5 (NADH:ubiquinone oxidoreductase subunit A5)
- SLC7A11 (solute carrier family 7 member 11)
- SGK1 (serum/glucocorticoid regulated kinase 1)
- HSPA4L (heat shock protein family A (Hsp70) member 4 like)
- WDR1 (WD repeat domain 1)
- CCDC186 (coiled-coil domain containing 186)
- CCNG2 (cyclin G2)
- CSRP2 (cysteine and glycine rich protein 2)
- ZNF227 (zinc finger protein 227)
- SERPINH1 (serpin family H member 1)
- MAP3K9 (mitogen-activated protein kinase kinase kinase 9)
- LMAN1 (lectin, mannose binding 1)
- HYOU1 (hypoxia up-regulated 1)
- HERPUD1 (homocysteine inducible ER protein with ubiquitin like domain 1)
- HSPH1 (heat shock protein family H (Hsp110) member 1)
- PLA2G3 (phospholipase A2 group III)
- DNAJB1 (DnaJ heat shock protein family (Hsp40) member B1)
- RNASE4 (ribonuclease A family member 4)
- GLRX (glutaredoxin)
- RUNDC3B (RUN domain containing 3B)
- BAG2 (BAG cochaperone 2)

Decreased expression (100):
ZNF512B, SLC22A5, ZFTA, PRMT7, ZNF354A, SLC35H1, CEBPA, METTL1, ID1, GCHFR, AHR, LY6G5C, SLC4A2, ARRB2, NFKBIA, SLC9A1, THOP1, DCAF16, RIGI, DFFB, NR1H3, BAMBI, TRAPPC12, IER2, CYP1A1,
ESRP2, SMAD7, GPRC5C, SLC2A4RG, RPP25, SLC37A1, EGR3, PGP, RGS16, LIN37, PSKH1, MOCS3, INPP5E, RAB33B, SPATA2L, IFT81, POLR1E, CSTF3, PEX26, FBRS, ACKR3, PCGF3, TMEM51, CIAO3, ZNF552,
BLM, ASPSCR1, SH2B2, JUNB, TRAF4, SETD6, GLMN, ACVR2B, PCF11, RIBC2, CHAC1, IRF7, P2RY2, ZXDC, MYC, TBC1D31, PIP5K1C, PRKCD, DAPP1, KLF10, GPR19, KLF11, RRS1, CDCA4, TAF15,
SETMAR, HOXC13, OSGEPL1, POLH, POLR1B, THAP7, RBM14, TEDC2, CNP, REEP4, LRFN4, LHPP, PYCR3, CASP3, PCOLCE2, ZNF721, LINC00115, SEMA4C, AOPEP, ZNF276, PUS1, PIGZ, RPAP1, SLC6A14, CCNE1
